Gene set: CTSE
Species: Homo sapiens
Database: Harmonizome dataset LINCS L1000 CMAP CRISPR Knockout Consensus Signatures
Description: cathepsin E. The protein encoded by this gene is a gastric aspartyl protease that functions as a disulfide-linked homodimer. This protease, which is a member of the peptidase C1 family, has a specificity similar to that of pepsin A and cathepsin D. It is an intracellular proteinase that does not appear to be involved in the digestion of dietary protein and is found in highest concentration in the surface of epithelial mucus-producing cells of the stomach. It is the first aspartic proteinase expressed in the fetal stomach and is found in more than half of gastric cancers. It appears, therefore, to be an oncofetal antigen. Transcript variants utilizing alternative polyadenylation signals and two transcript variants encoding different isoforms exist for this gene. [provided by RefSeq, Jul 2008] (NCBI Entrez Gene Database, 1510)
Link: https://ncbi.nlm.nih.gov/gene/1510
Set type: gene perturbation
Association: gene-gene associations by differential expression of gene A following perturbation of gene B
Measurement: gene expression by L1000 assay

Increased expression (249):
S100A8, KRT13, TNNT1, RHOB, METRN, ARID4A, MAGEA3, HS2ST1, DNAJA3, NEBL, ADD3, NMU, PITX1, DHRS2, ANXA3, IARS2, DLST, FZD6, TFPI, MGP, RXYLT1, CDC42, KRT19, PLPBP, SPRR3,
ACAT2, MSLN, BIRC5, DHCR24, C7, FXYD5, IFRD2, LMNB1, SERPINB5, BGN, H1-0, CTSZ, FHL1, FABP4, RAD23B, HSPB1, PITX3, FABP7, MLF1, IGFBP2, PDIA3, DHRS3, CSK, PAN2, CHPT1,
SRPX2, MSMO1, MYO5C, CD34, BAALC, GINS1, PRKD3, EIF5, FBXO11, MAGEA12, NPTX2, LTA4H, SPARC, ID3, BAX, STXBP2, LOX, B4GALT6, TSPYL5, DNTT, AOX1, CRABP2, ANXA6, RNF130, ZFPM2,
HACD3, POU4F1, TMPRSS11E, ANOS1, SHB, AURKB, FUT1, RFC5, POLR2I, TUBA1A, TMT1A, DLGAP5, ASH2L, PXDN, DLK1, HNRNPA0, LYZ, CIRBP, TYMS, CRNN, RHCG, CHAC1, PRMT1, CA3, ANKRD46,
COTL1, SPC25, MYBL2, POLE2, SORBS3, DSC2, CAD, NRN1, MBOAT2, MAL, TMED9, RPA2, CAND1, ZBED8, CRCT1, PIGP, U2AF1, FPGS, HMGCS1, PAX6, ADCY3, KHDRBS3, CA9, SORL1, LYL1,
WASF1, DCAF10, SIRT3, HMMR, SPRR2B, GATD3, HIGD2A, PCP4, IDH2, TNNC1, HPD, KRAS, TOX, PMM2, ZNF185, NHERF1, CLU, IFT52, HIRA, NUCKS1, H1-10, FGFR3, GPC3, MAX, MNAT1,
PTGS2, LEPR, SLC35E2B, DPYSL2, ASCL1, SLCO1B3, ABHD10, CCN2, TAF15, AEBP1, TIMM9, CARHSP1, FBXO5, GPX3, OIP5, TFRC, PNMA2, CFI, KCNG1, TRH, NDC80, CDCA4, POLR2L, SRPX, ALDH5A1,
YEATS4, GLUL, ANP32A, HDDC2, DSCC1, MTHFD1, PROM1, COL2A1, MPO, GEMIN2, HPCAL1, NQO1, SAXO6, LTBP1, GPSM2, SMARCD2, EHD3, MAGEA4, NDFIP1, SH3TC1, ESM1, ISOC2, SLC2A5, PTGIS, ARHGDIB,
BMP4, CCNA2, FCN3, CAPRIN1, KIF15, DSG3, CMTM6, HEY1, CBFB, HCLS1, RIC8A, KLHL23, MDFIC, VWF, TPM4, DONSON, E2F8, B3GNT1, MYL9, TSPAN5, S100A12, LCN2, SLC14A1, KIF11, FASTKD1,
TGFB1, ZSCAN31, RPIA, SLC25A32, RAB5IF, HADHA, ESPL1, EIF5A, CDKN3, UQCC1, MBOAT7, P3H2, MSL1, FABP6, ALDH3B2, GTPBP8, EIF2S1, CDC7, KIF5C, TAF7, TGIF2, ARRB2, TCF21, SLC2A4RG

Decreased expression (250):
LSM5, TOX3, SPRED2, SPINK1, SCGB1D2, BASP1, HSPA1A, SCGB2A2, APOD, PLAAT3, IFI44L, ISG15, TFF3, TNFSF10, ADO, DEFB1, MAF, DEGS1, TXN, MX1, CPM, AQP3, LITAF, SSBP2, TSPAN8,
CYP1B1, CXCL13, PLAAT4, IDO1, JCHAIN, FIS1, IFIT3, HSD17B2, AKR1C1, TGFBI, KRT17, IFI27, COL4A5, HLA-DQA1, IFIT1, SERPINA1, IRS2, GZMA, TUBB2A, GPNMB, AGTR1, HNMT, TNC, DUSP5, LGALS3,
GLA, CAPN3, CXCL14, AKR1C3, DST, IFIT2, PBLD, NVL, EGR2, FKBP11, TRPM4, NT5E, LPAR1, VAMP1, CCNA1, HEPH, SCGB2A1, TGFBR3, STK26, ABCG1, PFDN4, CHP2, DKFZP586I1420, SLAMF7, TRIP6,
COL15A1, CDH1, SH3BGRL, KLRK1, PLA1A, SLAMF1, GALC, PIGR, FA2H, AKR1C2, PHLDA2, HERPUD1, BTG1, LGALS4, IFI6, TUFT1, ZG16, SLC4A4, GCNT3, CCL4, SCPEP1, RAB9A, RAMP1, SERINC5, JMJD1C,
SPAG9, GRB7, RBM47, ALDH7A1, HAL, ADAMDEC1, RPS6KA5, GSDMB, PLA2G7, TIPARP, CHN2, DMBT1, C4BPA, CST7, CTBP2, IL32, RCAN2, SP2, ENPP2, ATP8B1, MCAM, TTC39A, ADAMTS5, RUNX3, SRC,
SLC26A3, AIM2, MEIS1, FGF13, AZGP1, P2RY14, FABP1, C14orf132, TMPRSS2, KRT2, TPD52, MUC5B, DCLK1, FCGBP, EGR3, CHST1, MITF, REG3A, LRIG1, CDSN, DSC1, PBX3, AQP8, GABARAPL1, ZEB2,
TMC5, RALB, REG1A, MUC13, STC1, PTEN, ANXA4, PLPP1, CCL19, PLOD2, RAPGEF2, RSAD2, KIF13B, KMO, CEACAM1, ABCG2, SCUBE2, RBPJ, CCL13, GADD45A, IL6R, GLRX, HNRNPH2, TST, CLDN8,
NKG7, PICALM, KRT20, OFD1, AVL9, BIRC3, HPGD, LMNA, SMPDL3A, OGT, GNA11, DPP4, COL14A1, RPS27L, AVPI1, GPR183, CHN1, PLPP2, CX3CR1, GSR, CXCL10, KCND3, SEPTIN10, LORICRIN, ABCA1,
GCK, GUCA2A, VEGFA, AGR2, LCE2B, GRAMD2B, POSTN, UCHL1, CCL5, CLCA1, HABP2, DYSF, LYST, SIK1, ARHGEF7, GAREM1, ATP2B1, GJB1, LUM, MAN1C1, CASP1, TRIB2, NAIP, SH3BP4, DHRS11,
EPB41L3, NFATC3, HIP1R, MAFG, HTATIP2, KCNJ2, RNF19B, PDZK1IP1, ELAPOR1, ARL4A, SECISBP2L, AKR1B1, FMOD, ADAM8, TBC1D12, ITPRID2, NRBF2, PDE4D, GUCA2B, DLG5, PLEKHA5, SLC36A1, SLC39A6, NPIPB3, LGALS1
